# LJP006 HS578T 24H-HG-6-64-01-10

Organism: Homo sapiens
Source: Enrichr library LINCS L1000 Chem Pert
Set type: genes differentially expressed after treatment with a drug or compound
Resource: https://clue.io/

Up-regulated or higher (130):
- ACKR3 (atypical chemokine receptor 3)
- ANGPTL2 (angiopoietin like 2)
- ANK2 (ankyrin 2)
- AOC1 (amine oxidase copper containing 1)
- ARG2 (arginase 2)
- ARRB2 (arrestin beta 2)
- ASPN (asporin)
- ASS1 (argininosuccinate synthase 1)
- BIN2 (bridging integrator 2)
- C14orf132 (chromosome 14 open reading frame 132)
- C5AR1 (complement C5a receptor 1)
- C7 (complement C7)
- CA11 (carbonic anhydrase 11 (inactive))
- CAMP (cathelicidin antimicrobial peptide)
- CD4 (CD4 molecule)
- CD84 (CD84 molecule)
- CDC50B (cell division cycle 50 P4-ATPase accessory subunit B)
- CFB (complement factor B)
- CFD (complement factor D)
- CILP (cartilage intermediate layer protein)
- CLEC2B (C-type lectin domain family 2 member B)
- CLEC7A (C-type lectin domain containing 7A)
- COL11A1 (collagen type XI alpha 1 chain)
- COMP (cartilage oligomeric matrix protein)
- CRABP1 (cellular retinoic acid binding protein 1)
- CREB1 (cAMP responsive element binding protein 1)
- CTSV (cathepsin V)
- CXADR (CXADR cell adhesion molecule)
- DCN (decorin)
- DENND1B (DENN domain containing 1B)
- DOK5 (docking protein 5)
- DPT (dermatopontin)
- DSP (desmoplakin)
- DUSP2 (dual specificity phosphatase 2)
- EFNA1 (ephrin A1)
- ERBB4 (erb-b2 receptor tyrosine kinase 4)
- EVI2A (ecotropic viral integration site 2A)
- EXPH5 (exophilin 5)
- F13A1 (coagulation factor XIII A chain)
- FBLN1 (fibulin 1)
- FBP1 (fructose-bisphosphatase 1)
- FCGR2B (Fc gamma receptor IIb)
- FEZ1 (fasciculation and elongation protein zeta 1)
- FGFR3 (fibroblast growth factor receptor 3)
- FRY (FRY microtubule binding protein)
- FZD5 (frizzled class receptor 5)
- GATA3 (GATA binding protein 3)
- GFOD1 (Gfo/Idh/MocA-like oxidoreductase domain containing 1)
- GNAI1 (G protein subunit alpha i1)
- GPNMB (glycoprotein nmb)
- GUCY1A1 (guanylate cyclase 1 soluble subunit alpha 1)
- GUCY1B1 (guanylate cyclase 1 soluble subunit beta 1)
- HCAR3 (hydroxycarboxylic acid receptor 3)
- HDAC9 (histone deacetylase 9)
- HMGN4 (high mobility group nucleosomal binding domain 4)
- HS2ST1 (heparan sulfate 2-O-sulfotransferase 1)
- HSPA1A (heat shock protein family A (Hsp70) member 1A)
- HSPA6 (heat shock protein family A (Hsp70) member 6)
- HSPB8 (heat shock protein family B (small) member 8)
- ID3 (inhibitor of DNA binding 3)
- ID4 (inhibitor of DNA binding 4)
- IL17RB (interleukin 17 receptor B)
- ITM2A (integral membrane protein 2A)
- JUNB (JunB proto-oncogene, AP-1 transcription factor subunit)
- JUP (junction plakoglobin)
- KCNMB4 (potassium calcium-activated channel subfamily M regulatory beta subunit 4)
- KIF5C (kinesin family member 5C)
- KLK10 (kallikrein related peptidase 10)
- LCN2 (lipocalin 2)
- LMO3 (LIM domain only 3)
- LSR (lipolysis stimulated lipoprotein receptor)
- MAN1A1 (mannosidase alpha class 1A member 1)
- MAOB (monoamine oxidase B)
- MFAP5 (microfibril associated protein 5)
- MMP3 (matrix metallopeptidase 3)
- MN1 (MN1 proto-oncogene, transcriptional regulator)
- MXRA5 (matrix remodeling associated 5)
- NCF2 (neutrophil cytosolic factor 2)
- NR4A2 (nuclear receptor subfamily 4 group A member 2)
- PCK1 (phosphoenolpyruvate carboxykinase 1)
- PDE9A (phosphodiesterase 9A)
- PDZD2 (PDZ domain containing 2)
- PERP (p53 apoptosis effector related to PMP22)
- PLA2G2A (phospholipase A2 group IIA)
- PLBD1 (phospholipase B domain containing 1)
- PPL (periplakin)
- PRODH (proline dehydrogenase 1)
- PSMF1 (proteasome inhibitor subunit 1)
- RAB25 (RAB25, member RAS oncogene family)
- RARRES2 (retinoic acid receptor responder 2)
- RCAN2 (regulator of calcineurin 2)
- REG1B (regenerating family member 1 beta)
- RGCC (regulator of cell cycle)
- ROBO1 (roundabout guidance receptor 1)
- RRAGD (Ras related GTP binding D)
- RUNX1T1 (RUNX1 partner transcriptional co-repressor 1)
- S100A8 (S100 calcium binding protein A8)
- S100A9 (S100 calcium binding protein A9)
- SC5D (sterol-C5-desaturase)
- SCNN1A (sodium channel epithelial 1 subunit alpha)
- SERPINF1 (serpin family F member 1)
- SFRP4 (secreted frizzled related protein 4)
- SLC5A3 (solute carrier family 5 member 3)
- SOD2 (superoxide dismutase 2)
- SORL1 (sortilin related receptor 1)
- SOX4 (SRY-box transcription factor 4)
- SPINT1 (serine peptidase inhibitor, Kunitz type 1)
- SPON1 (spondin 1)
- SPP1 (secreted phosphoprotein 1)
- ST18 (ST18 C2H2C-type zinc finger transcription factor)
- STAP2 (signal transducing adaptor family member 2)
- STON1 (stonin 1)
- STXBP2 (syntaxin binding protein 2)
- THBS4 (thrombospondin 4)
- TMPRSS3 (transmembrane serine protease 3)
- TREM1 (triggering receptor expressed on myeloid cells 1)
- TRIM29 (tripartite motif containing 29)
- TSPAN7 (tetraspanin 7)
- TWIST1 (twist family bHLH transcription factor 1)
- TYROBP (transmembrane immune signaling adaptor TYROBP)
- VAV3 (vav guanine nucleotide exchange factor 3)
- VNN1 (vanin 1)
- VSIG4 (V-set and immunoglobulin domain containing 4)
- VTCN1 (V-set domain containing T cell activation inhibitor 1)
- WASF3 (WASP family member 3)
- XIST (X inactive specific transcript)
- ZFPM2 (zinc finger protein, FOG family member 2)
- ZNF331 (zinc finger protein 331)
- ZNF423 (zinc finger protein 423)
- ZNF589 (zinc finger protein 589)

Down-regulated or lower (80):
- ABHD2 (abhydrolase domain containing 2, acylglycerol lipase)
- AKR1B10 (aldo-keto reductase family 1 member B10)
- ALCAM (activated leukocyte cell adhesion molecule)
- ALDH1A1 (aldehyde dehydrogenase 1 family member A1)
- ALDH3A1 (aldehyde dehydrogenase 3 family member A1)
- ANXA5 (annexin A5)
- B4GALT5 (beta-1,4-galactosyltransferase 5)
- BIN1 (bridging integrator 1)
- BNIP3 (BCL2 interacting protein 3)
- CAPZB (capping actin protein of muscle Z-line subunit beta)
- CAVIN1 (caveolae associated protein 1)
- CCND1 (cyclin D1)
- CD151 (CD151 molecule (Raph blood group))
- CD59 (CD59 molecule (CD59 blood group))
- CKAP4 (cytoskeleton associated protein 4)
- CLU (clusterin)
- COL4A2 (collagen type IV alpha 2 chain)
- CTSB (cathepsin B)
- DDX3Y (DEAD-box helicase 3 Y-linked)
- DUSP5 (dual specificity phosphatase 5)
- FGG (fibrinogen gamma chain)
- FOSL1 (FOS like 1, AP-1 transcription factor subunit)
- G6PD (glucose-6-phosphate dehydrogenase)
- GALNT2 (polypeptide N-acetylgalactosaminyltransferase 2)
- GALNT7 (polypeptide N-acetylgalactosaminyltransferase 7)
- GNG12 (G protein subunit gamma 12)
- GOLM1 (golgi membrane protein 1)
- ICMT (isoprenylcysteine carboxyl methyltransferase)
- IGFBP4 (insulin like growth factor binding protein 4)
- IGFBP5 (insulin like growth factor binding protein 5)
- IGL (immunoglobulin lambda locus)
- IL6ST (interleukin 6 cytokine family signal transducer)
- JPT2 (Jupiter microtubule associated homolog 2)
- KLC1 (kinesin light chain 1)
- KRT81 (keratin 81)
- LAMC1 (laminin subunit gamma 1)
- LAPTM4B (lysosomal protein transmembrane 4 beta)
- MALL (mal, T cell differentiation protein like)
- MARCKS (myristoylated alanine rich protein kinase C substrate)
- MARCKSL1 (MARCKS like 1)
- MICAL2 (microtubule associated monooxygenase, calponin and LIM domain containing 2)
- MLEC (malectin)
- MMP7 (matrix metallopeptidase 7)
- MYCBP (MYC binding protein)
- MYO10 (myosin X)
- NEFL (neurofilament light chain)
- NR2F2 (nuclear receptor subfamily 2 group F member 2)
- OPN3 (opsin 3)
- ORMDL2 (ORMDL sphingolipid biosynthesis regulator 2)
- PEX11A (peroxisomal biogenesis factor 11 alpha)
- PGC (progastricsin)
- PHLDA1 (pleckstrin homology like domain family A member 1)
- PRDX1 (peroxiredoxin 1)
- PRSS23 (serine protease 23)
- RARRES1 (retinoic acid receptor responder 1)
- RASA1 (RAS p21 protein activator 1)
- RFTN1 (raftlin, lipid raft linker 1)
- RPN2 (ribophorin II)
- RPS4Y1 (ribosomal protein S4 Y-linked 1)
- S100P (S100 calcium binding protein P)
- SACS (sacsin molecular chaperone)
- SERPINE1 (serpin family E member 1)
- SLC16A3 (solute carrier family 16 member 3)
- SLC39A6 (solute carrier family 39 member 6)
- SLPI (secretory leukocyte peptidase inhibitor)
- SMAD3 (SMAD family member 3)
- SNAP25 (synaptosome associated protein 25)
- SRC (SRC proto-oncogene, non-receptor tyrosine kinase)
- STAT1 (signal transducer and activator of transcription 1)
- TCN1 (transcobalamin 1)
- TGFBR2 (transforming growth factor beta receptor 2)
- TM4SF1 (transmembrane 4 L six family member 1)
- TMED9 (transmembrane p24 trafficking protein 9)
- TRAM2 (translocation associated membrane protein 2)
- TSPAN3 (tetraspanin 3)
- TXLNA (taxilin alpha)
- TXNRD1 (thioredoxin reductase 1)
- UCHL1 (ubiquitin C-terminal hydrolase L1)
- WDR1 (WD repeat domain 1)
- ZDHHC6 (zDHHC palmitoyltransferase 6)
